Silenced gene: SEPTIN8
Species: Homo sapiens
Database: CM4AI KOLF21J CRISPRi Gene Perturbation Atlas, Harmonizome

Up-regulated genes (241):
ABCA8, ADAM7, ADCK2, ADH1B, ADM, ALB, ANKRD2, APH1A, AQP7, ART3, ATG101, ATOH7, ATOH8, ATP10B, ATP5MGL, ATP6V0A2, BCO1, BMP3, BTNL9, C11orf91, C3AR1, C4orf50, CASQ2, CCDC180, CCDC198,
CCDC71, CD27, CD5, CEACAM1, CFAP107, CGREF1, CHIC1, CLCNKB, CLDN24, CLDN34, CLPS, CNR2, CNTF, COL19A1, COPZ2, COX7A1, COX8C, COXFA4L3, CPO, CREBRF, CSMD3, CST11, CT55, CTSF, CXCL16,
CYP2E1, CYP3A4, CYP4F12, DAND5, DAPP1, DBH, DEFB108B, DEFB134, DHPS, DLK1, DOK7, DRD1, DRD2, EDN3, EEF1E1, EGFL7, EIF5A, FAM186A, FAM240C, FASTK, FBXL15, FDFT1, FIBCD1, FIMP1, FOXR1,
FPR1, FPR2, FUNDC2, GAMT, GASK1B, GBA3, GDAP1, GEMIN5, GFRAL, GGT5, GIPC3, GJB1, GJC2, GMFG, GNAT1, GNG14, GOLGA6B, GOLGA8R, GP1BB, GPR20, GPR26, GPR55, GPR61, GRIN3A, GSG1,
HSD17B1, HSF4, IFITM10, IHH, IL16, IRF8, KAZALD1, KCNE1, KLF2, KLHL1, KPTN, LAMB3, LCP2, LHFPL7, LOC124900192, LOC728743, LY6L, LYL1, MAB21L3, MED1, MED4, MEOX1, MMP19, MPO, MSLN,
MTOR, MYBPHL, MYF6, NACA2, NAMPT, NCLN, NEU4, NLRP14, NOTUM, NR2F2, NT5DC4, NUTM2F, NYX, OPRL1, OR2D3, OR52N5, OR52W1, OSTN, OTUD6A, OVOL3, PAK4, PALS1, PAX8, PCDHAC1, PCDHAC2,
PCDHB10, PCDHGB2, PCP2, PELO, PLCXD3, POLR2J2, POTEI, POU2AF1, PRELP, PROKR2, PRSS38, PRSS54, PSMB6, RBM20, REG1A, RERGL, RGPD4, RHOXF2, RIMBP3C, RIOK3, RNF212, RSPH10B2, SACK1G, SCIN, SCN7A,
SCRN2, SDR39U1, SEL1L2, SELP, SERPINA12, SERPINF1, SET, SGCA, SHC3, SHLD3, SIRPG, SLC35A5, SLC6A13, SLC7A5, SMIM31, SNX4, SPACDR, SPAG8, SPEGNB, SPEM1, SRD5A2, SSBP3, STAG2, STKLD1, SUSD4,
SYCP2, TAGAP, TCF23, TDRD6, TENM1, TF, TG, TKTL1, TMEM132C, TMEM250, TMPRSS11A, TMPRSS6, TNFRSF13B, TNFRSF14, TPPP, TRIM77, TRPV3, TSPAN16, TTLL13, UBALD1, UCP1, UGT1A8, UGT2B4, USP39, UTS2,
VGLL2, VSTM1, WDFY1, WNT7A, XKR3, XPNPEP2, YWHAB, ZBTB18, ZC3H12D, ZNF124, ZNF140, ZNF470, ZNF527, ZNF99, ZSCAN29, ZSWIM2
